Gene list: BRD-K04887706_AKT-inhibitor-1-2_MDAMB231_24_h_10_um
Species: Homo sapiens
Database: Harmonizome dataset LINCS L1000 CMAP Signatures of Differentially Expressed Genes for Small Molecules
Set type: small molecule perturbation
Association: gene-small molecule associations by differential expression of gene following small molecule perturbation
Measurement: gene expression by L1000 assay

Increased expression (39):
SKAP2 SERPINA1 POU2AF1 SGCE SLC16A6 HMGCS1 TRBC1 KRT7 CLIC5 TSC22D3 HEY1 IGHM FDFT1 CYP51A1 LSS CPS1 HMGCR INSIG1 WIPI1 NIPSNAP1 TMEM97 MSMO1 MLPH FADS1 SREBF2
ERG28 1060P11.3 ZNF423 TGM2 SQLE IDI1 CHRDL1 AKR1C1 NEBL LDLR SCNN1A ADH1B FDPS PIR

Decreased expression (17):
CDKN2C, S100A10, MYBL1, PCLAF, PLOD2, CHI3L1, COX11, USP13, H4C3, CA2, TYMS, RAP1GDS1, SPP1, TSPYL5, TNPO1, CREB1, CDC20
